Organism: Homo sapiens
Source: Enrichr library LINCS L1000 Chem Pert
Set type: genes differentially expressed after treatment with a drug or compound
Resource: https://clue.io/

Up-regulated or higher (46):
BTN3A2, KIAA0753, FZD9, LHX1, FRS2, GTF2H3, CTTN, EDA, ADA, FDFT1, AGK, NRG1, TRIM13, RHOV, RAC2, HIGD1B, CCT6A, PTK2B, CA4, HNRNPA3, ATP2C1, ACTL7A, AMOT, COL1A1, BIRC2,
CAPN10, HIGD2A, CBLL1, SYNE2, ATP2A3, CDK4, ADK, NR3C1, ERG28, CAPN1, CGREF1, DSTNP2, STK10, DENR, HCCS, CALU, RARB, ANKMY1, DHRS2, COMMD4, ALDH18A1

Down-regulated or lower (49):
- ADH5 (alcohol dehydrogenase 5 (class III), chi polypeptide)
- AGFG2 (ArfGAP with FG repeats 2)
- ALAD (aminolevulinate dehydratase)
- AOX1 (aldehyde oxidase 1)
- ATP8B4 (ATPase phospholipid transporting 8B4 (putative))
- BEND5 (BEN domain containing 5)
- BLOC1S1 (biogenesis of lysosomal organelles complex 1 subunit 1)
- BSPRY (B-box and SPRY domain containing)
- CACNA1I (calcium voltage-gated channel subunit alpha1 I)
- CD55 (CD55 molecule (Cromer blood group))
- CDK7 (cyclin dependent kinase 7)
- CEP290 (centrosomal protein 290)
- CHI3L1 (chitinase 3 like 1)
- CHMP6 (charged multivesicular body protein 6)
- DLGAP1 (DLG associated protein 1)
- DPP6 (dipeptidyl peptidase like 6)
- DYNC1I1 (dynein cytoplasmic 1 intermediate chain 1)
- DYNLL1 (dynein light chain LC8-type 1)
- EED (embryonic ectoderm development)
- EIF2B2 (eukaryotic translation initiation factor 2B subunit beta)
- FKBP4 (FKBP prolyl isomerase 4)
- FTCD (formimidoyltransferase cyclodeaminase)
- GAS2 (growth arrest specific 2)
- GGTLC2 (gamma-glutamyltransferase light chain 2)
- GOLGB1 (golgin B1)
- GPRASP3 (G protein-coupled receptor associated sorting protein family member 3)
- GRIN2C (glutamate ionotropic receptor NMDA type subunit 2C)
- HLA-B (major histocompatibility complex, class I, B)
- HTR3A (5-hydroxytryptamine receptor 3A)
- INPP1 (inositol polyphosphate-1-phosphatase)
- JMJD7 (jumonji domain containing 7)
- KCNJ12 (potassium inwardly rectifying channel subfamily J member 12)
- KLHL21 (kelch like family member 21)
- LINC01565 (long independently transcribed non-coding RNA 1565)
- LIPA (lipase A, lysosomal acid type)
- LPGAT1 (lysophosphatidylglycerol acyltransferase 1)
- MCTP1 (multiple C2 and transmembrane domain containing 1)
- MELK (maternal embryonic leucine zipper kinase)
- MYO1F (myosin IF)
- NFIB (nuclear factor I B)
- NREP (neuronal regeneration related protein)
- PPP2R5D (protein phosphatase 2 regulatory subunit B'delta)
- PRL (prolactin)
- PRPF18 (pre-mRNA processing factor 18)
- RASA1 (RAS p21 protein activator 1)
- SSTR3 (somatostatin receptor 3)
- TIMM9 (translocase of inner mitochondrial membrane 9)
- TSPAN4 (tetraspanin 4)
- ZNHIT2 (zinc finger HIT-type containing 2)

Gene list: CPC006 HCC515 6H-azd8055-10.0
